Organism: Homo sapiens
Source: Harmonizome dataset Tahoe Therapeutics Tahoe 100M Perturbation Atlas
Set type: drug perturbation
Association: gene-drug perturbation associations by differential expression of gene following drug perturbation
Measurement: gene expression by RNA-seq

Increased expression (100):
- FTH1 (ferritin heavy chain 1)
- RPS2 (ribosomal protein S2)
- TUBA1B (tubulin alpha 1b)
- EEF1A1 (eukaryotic translation elongation factor 1 alpha 1)
- TPM3 (tropomyosin 3)
- FLNA (filamin A)
- PPP1R15A (protein phosphatase 1 regulatory subunit 15A)
- EIF4H (eukaryotic translation initiation factor 4H)
- RPL4 (ribosomal protein L4)
- PNN (pinin, desmosome associated protein)
- PGAM4 (phosphoglycerate mutase family member 4)
- TMA7 (translation machinery associated 7 homolog)
- HSPA8 (heat shock protein family A (Hsp70) member 8)
- TNIP1 (TNFAIP3 interacting protein 1)
- ANKRD36 (ankyrin repeat domain 36)
- ICAM1 (intercellular adhesion molecule 1)
- SRRM1 (serine and arginine repetitive matrix 1)
- ANKZF1 (ankyrin repeat and zinc finger peptidyl tRNA hydrolase 1)
- RPS6 (ribosomal protein S6)
- LENG8 (leukocyte receptor cluster member 8)
- CCNL1 (cyclin L1)
- BAZ2A (bromodomain adjacent to zinc finger domain 2A)
- SRRM2 (serine/arginine repetitive matrix 2)
- NFE2L1 (NFE2 like bZIP transcription factor 1)
- CCNT2 (cyclin T2)
- BNIP3 (BCL2 interacting protein 3)
- HDGF (heparin binding growth factor)
- DHFR (dihydrofolate reductase)
- EIF4G1 (eukaryotic translation initiation factor 4 gamma 1)
- RPL21 (ribosomal protein L21)
- BRD4 (bromodomain containing 4)
- ELF3 (E74 like ETS transcription factor 3)
- RPS7 (ribosomal protein S7)
- HMGB2 (high mobility group box 2)
- TLN1 (talin 1)
- TMF1 (TATA element modulatory factor 1)
- BCL9L (BCL9 like)
- SNX2 (sorting nexin 2)
- EEF1G (eukaryotic translation elongation factor 1 gamma)
- VEGFA (vascular endothelial growth factor A)
- DHX40 (DEAH-box helicase 40)
- CAMLG (calcium modulating ligand)
- RPL3 (ribosomal protein L3)
- RPS12 (ribosomal protein S12)
- PCBP2 (poly(rC) binding protein 2)
- SUPT5H (SPT5 homolog, DSIF elongation factor subunit)
- RNF145 (ring finger protein 145)
- SLCO4A1 (solute carrier organic anion transporter family member 4A1)
- H1-4 (H1.4 linker histone, cluster member)
- WDR43 (WD repeat domain 43)
- BCLAF1 (BCL2 associated transcription factor 1)
- FAM13A (family with sequence similarity 13 member A)
- HCFC1 (host cell factor C1)
- BCAM (basal cell adhesion molecule (Lutheran blood group))
- SF3A1 (splicing factor 3a subunit 1)
- TNFAIP2 (TNF alpha induced protein 2)
- BHLHE40 (basic helix-loop-helix family member e40)
- PEA15 (proliferation and apoptosis adaptor protein 15)
- PCMTD1 (protein-L-isoaspartate (D-aspartate) O-methyltransferase domain containing 1)
- FOXM1 (forkhead box M1)
- CEMIP (cell migration inducing hyaluronidase 1)
- MAT2A (methionine adenosyltransferase 2A)
- PALM2AKAP2 (PALM2 and AKAP2 fusion)
- ATN1 (atrophin 1)
- RBM26 (RNA binding motif protein 26)
- CREBRF (CREB3 regulatory factor)
- HADHA (hydroxyacyl-CoA dehydrogenase trifunctional multienzyme complex subunit alpha)
- HMGN2 (high mobility group nucleosomal binding domain 2)
- AP2M1 (adaptor related protein complex 2 subunit mu 1)
- CNOT3 (CCR4-NOT transcription complex subunit 3)
- RPS3A (ribosomal protein S3A)
- UCK2 (uridine-cytidine kinase 2)
- EEF2K (eukaryotic elongation factor 2 kinase)
- ZMIZ2 (zinc finger MIZ-type containing 2)
- PRP4K (pre-mRNA processing factor kinase PRP4K)
- SECISBP2L (SECIS binding protein 2 like)
- AXL (AXL receptor tyrosine kinase)
- EIF4B (eukaryotic translation initiation factor 4B)
- REST (RE1 silencing transcription factor)
- ARID1A (AT-rich interaction domain 1A)
- BICRA (BRD4 interacting chromatin remodeling complex associated protein)
- HSPA4 (heat shock protein family A (Hsp70) member 4)
- SCAMP2 (secretory carrier membrane protein 2)
- RPS18 (ribosomal protein S18)
- KDM5C (lysine demethylase 5C)
- TBC1D12 (TBC1 domain family member 12)
- ZMIZ1 (zinc finger MIZ-type containing 1)
- PRPF8 (pre-mRNA processing factor 8)
- STC1 (stanniocalcin 1)
- PSMG2 (proteasome assembly chaperone 2)
- CIP2A (cellular inhibitor of PP2A)
- ACSS2 (acyl-CoA synthetase short chain family member 2)
- DLGAP4 (DLG associated protein 4)
- ATP6V0A1 (ATPase H+ transporting V0 subunit a1)
- KDELR1 (KDEL endoplasmic reticulum protein retention receptor 1)
- ABHD14B (abhydrolase domain containing 14B)
- RANBP1 (RAN binding protein 1)
- EXOSC10 (exosome component 10)
- NUS1 (NUS1 dehydrodolichyl diphosphate synthase subunit)
- YARS2 (tyrosyl-tRNA synthetase 2)

Decreased expression (100):
ACTG1, ASPH, TPT1, MT2A, TMSB10, GAPDH, DCBLD2, ALCAM, RPL35A, CCND1, HNRNPA2B1, ZBTB20, LDHA, FTL, HSP90B1, PRELID2, HSPA5, ENO1, AHNAK, PAX8, ITGB8, RPLP1, VCL, PKM, ACTN4,
TPM4, RPL31, RPL23, RPL19, TXNRD1, PATJ, RHEX, MACROD2, APP, S100A10, UBE2E2, LPP, NF1, SSH2, FLNB, PGK1, B2M, IMMP2L, TBL1XR1, ANXA2, SIPA1L3, POTEF, SEPTIN7, ITGB1, RPLP0,
PSD3, RPL12, SMYD3, PMEPA1, CD44, KRT7, HSP90AA1, CANX, BPTF, RAD51B, RPS24, YWHAZ, PCSK5, NFAT5, FHIT, RPL34, ITGA3, AGAP1, RPS8, S100A6, PTMA, CREB5, DLC1, ATXN1, GNB1,
MYL12A, TMSB4X, MBD5, MT1X, SMURF2, RPL11, RPL32, SVIL, MYH9, DEK, WWC1, BICD1, BRIP1, DDX5, FNDC3B, RBMS3, OSBPL10, IGFBP3, LOC112694756, HMGA2, RPS19, ANKRD11, MKLN1, ERBIN, CDCP1

Gene set: Epirubicin (hydrochloride)_HEC-1-A
Epirubicin (hydrochloride) perturbation in HEC-1-A cell line (Tahoe Therapeutics)
